Organism: Homo sapiens
Source: Enrichr library LINCS L1000 Chem Pert
Set type: genes differentially expressed after treatment with a drug or compound
Resource: https://clue.io/

Up-regulated or higher (61):
- ASCC3 (activating signal cointegrator 1 complex subunit 3)
- AGPAT4 (1-acylglycerol-3-phosphate O-acyltransferase 4)
- APIP (APAF1 interacting protein)
- EPHA3 (EPH receptor A3)
- FAM120A (family with sequence similarity 120 member A)
- CCDC144A (coiled-coil domain containing 144A)
- CNKSR1 (connector enhancer of kinase suppressor of Ras 1)
- ETAA1 (ETAA1 activator of ATR kinase)
- KAT8 (lysine acetyltransferase 8)
- BABAM2 (BRISC and BRCA1 A complex member 2)
- MEST (mesoderm specific transcript)
- CAPN10 (calpain 10)
- C1QB (complement C1q B chain)
- COX7A2 (cytochrome c oxidase subunit 7A2)
- ADH5 (alcohol dehydrogenase 5 (class III), chi polypeptide)
- APMAP (adipocyte plasma membrane associated protein)
- CHRNG (cholinergic receptor nicotinic gamma subunit)
- ACTL8 (actin like 8)
- IQGAP1 (IQ motif containing GTPase activating protein 1)
- ATP11B (ATPase phospholipid transporting 11B (putative))
- PPIG (peptidylprolyl isomerase G)
- LIMCH1 (LIM and calponin homology domains 1)
- AAK1 (AP2 associated kinase 1)
- KHDRBS3 (KH RNA binding domain containing, signal transduction associated 3)
- ALPG (alkaline phosphatase, germ cell)
- CCNA2 (cyclin A2)
- ARHGAP33 (Rho GTPase activating protein 33)
- ADCK2 (aarF domain containing kinase 2)
- GPX1 (glutathione peroxidase 1)
- LINC00574 (long independently transcribed non-coding RNA 574)
- AKT1 (AKT serine/threonine kinase 1)
- CD8B (CD8 subunit beta)
- ANXA2P2 (annexin A2 pseudogene 2)
- PLS1 (plastin 1)
- PRY (PTPN13 like Y-linked)
- AGPAT3 (1-acylglycerol-3-phosphate O-acyltransferase 3)
- HSD17B11 (hydroxysteroid 17-beta dehydrogenase 11)
- STX1A (syntaxin 1A)
- PSMA7 (proteasome 20S subunit alpha 7)
- ATP6V0C (ATPase H+ transporting V0 subunit c)
- ANXA2P1 (annexin A2 pseudogene 1)
- ESYT1 (extended synaptotagmin 1)
- ACTB (actin beta)
- WASHC4 (WASH complex subunit 4)
- FUBP1 (far upstream element binding protein 1)
- CALM1 (calmodulin 1)
- GPRASP3 (G protein-coupled receptor associated sorting protein family member 3)
- ACSF2 (acyl-CoA synthetase family member 2)
- AP3S2 (adaptor related protein complex 3 subunit sigma 2)
- CAV1 (caveolin 1)
- APOE (apolipoprotein E)
- CASP10 (caspase 10)
- EDEM3 (ER degradation enhancing alpha-mannosidase like protein 3)
- CACNB1 (calcium voltage-gated channel auxiliary subunit beta 1)
- CDKN2D (cyclin dependent kinase inhibitor 2D)
- GTF2F1 (general transcription factor IIF subunit 1)
- CREB1 (cAMP responsive element binding protein 1)
- EIF1AX (eukaryotic translation initiation factor 1A X-linked)
- DHRS12 (dehydrogenase/reductase 12)
- KAT7 (lysine acetyltransferase 7)
- IL1R2 (interleukin 1 receptor type 2)

Down-regulated or lower (36):
- DNAJC9 (DnaJ heat shock protein family (Hsp40) member C9)
- ABCA2 (ATP binding cassette subfamily A member 2)
- DHODH (dihydroorotate dehydrogenase (quinone))
- H2AC6 (H2A clustered histone 6)
- CNOT4 (CCR4-NOT transcription complex subunit 4)
- DNAJB5 (DnaJ heat shock protein family (Hsp40) member B5)
- LPGAT1 (lysophosphatidylglycerol acyltransferase 1)
- MBNL2 (muscleblind like splicing regulator 2)
- FOLH1 (folate hydrolase 1)
- UBR7 (ubiquitin protein ligase E3 component n-recognin 7)
- FGF2 (fibroblast growth factor 2)
- UBE3B (ubiquitin protein ligase E3B)
- EED (embryonic ectoderm development)
- FBN1 (fibrillin 1)
- GRAMD4 (GRAM domain containing 4)
- HMGCR (3-hydroxy-3-methylglutaryl-CoA reductase)
- TPD52L2 (TPD52 like 2)
- CTTN (cortactin)
- TGFBR2 (transforming growth factor beta receptor 2)
- SMNDC1 (survival motor neuron domain containing 1)
- PRKACA (protein kinase cAMP-activated catalytic subunit alpha)
- ATP6V1D (ATPase H+ transporting V1 subunit D)
- HGF (hepatocyte growth factor)
- ITCH (itchy E3 ubiquitin protein ligase)
- ADGRE3 (adhesion G protein-coupled receptor E3)
- GABRQ (gamma-aminobutyric acid type A receptor subunit theta)
- HMBS (hydroxymethylbilane synthase)
- ANKHD1 (ankyrin repeat and KH domain containing 1)
- HLA-DRA (major histocompatibility complex, class II, DR alpha)
- BSPRY (B-box and SPRY domain containing)
- DCTN1 (dynactin subunit 1)
- DPP6 (dipeptidyl peptidase like 6)
- HJURP (Holliday junction recognition protein)
- SRC (SRC proto-oncogene, non-receptor tyrosine kinase)
- SHB (SH2 domain containing adaptor protein B)
- ARL1 (ARF like GTPase 1)

Gene set: CPC019 VCAP 24H-BRD-K48803730-10.0
